# Intracellular bronchiseptica upregulated genes, PMC6917644 (Table1)

Organism: Homo sapiens
Source: Enrichr library Table Mining of CRISPR Studies
Set type: hits from tables of published CRISPR screens

Genes (13):
- CLPB (ClpB family mitochondrial disaggregase)
- CXCL9 (C-X-C motif chemokine ligand 9)
- DNAJB6 (DnaJ heat shock protein family (Hsp40) member B6)
- FDX1 (ferredoxin 1)
- GRPEL1 (GrpE like 1, mitochondrial)
- HSCB (HscB mitochondrial iron-sulfur cluster cochaperone)
- HSPD1 (heat shock protein family D (Hsp60) member 1)
- HSPE1 (heat shock protein family E (Hsp10) member 1)
- MSRB2 (methionine sulfoxide reductase B2)
- NDK
- NFS1 (NFS1 cysteine desulfurase)
- RAD51 (RAD51 recombinase)
- SDHC (succinate dehydrogenase complex subunit C)

Study: PMC6917644
